Organism: Homo sapiens
Source: Enrichr library Sciplex Drug Perturbation Signatures 2025
Set type: genes differentially expressed after treatment with a drug or compound
Resource: https://jaspar.elixir.no/

Up-regulated or higher (498):
CD151, LAMA5, LARP4B, EML3, ADCY8, ATP7A, CDC37, KCNK1, PKM, HACD3, TKT, PIK3C2A, BRIP1, CTSD, UBR4, MBD4, FBXO17, SUGP2, PANK2, L2HGDH, BAZ1B, ZNF609, FKBP4, MORC4, DENR,
RAB33B, MCM10, UQCRC1, NPLOC4, SPIDR, BLVRB, UTP14C, PKN2, CD81, ASCC3, LMNB1, STXBP4, NEK4, POFUT1, IRF2BP2, XPO4, NPEPPS, MPZ, ZBTB1, ARL6IP5, TRAP1, SCYL2, NEDD4L, NCAPD2, CPLX2,
EIF4B, ASXL2, RFWD3, MSN, NR6A1, HM13, DHX9, OGG1, RNF13, RAB14, NME3, LMAN2, MZF1, TUBB4B, CCNI, HNRNPR, SYNE2, GLYR1, RBM47, RAD51B, HJURP, NSMCE2, MMS22L, NPM1, PDXDC1,
STT3B, SKA2, NDUFS1, RBPJ, STARD9, ARID1B, TAF3, PDK4, SLC3A2, NEK1, EYA3, EPB41, MKLN1, SLC7A5, PHLDB2, GPX2, MARK2, NCOA3, ITGA6, SNX13, LRRFIP1, IQGAP2, RPL23A, USP38, DCP1A,
ESYT2, MRTFA, TP63, SLC4A2, INO80D, SBNO1, IPO9, GRK5, EEF1D, TPI1, PPP1CA, GTF2I, TRPC1, PSMC4, USP13, SUMO2, FBXW4, CDC123, APLP2, PRPF38B, SLCO3A1, EIF6, CLASP2, VDAC1, NAA25,
ATAD2, ACTG1, BICD1, TAC4, EXOC4, POTEF, TRAPPC9, ITGB1, EXO1, SSH1, ZCCHC10, ZBTB25, BPNT2, DNAJC5, GTF2H3, GPATCH4, ALDH3B1, ATP2B4, SLC47A1, SIVA1, HNRNPD, CCNYL1, ACTR2, STRN, PIGF,
ACTN4, C1QBP, NAT8, DNMT1, UCHL1, PFN1, RSPO3, CENPP, GFPT1, WNK1, RPL4, XPO1, RBM15, ARL2, SCRN1, ITPRIPL2, SOCS4, GAN, BNC2, SUZ12, RNFT2, ACOD1, RSRC1, STAG2, SDCCAG8,
ARSL, MLLT10, LRCH3, PRKDC, GCNT1, KIF11, HECW1, NUP160, CLYBL, ERP29, LCOR, EIPR1, CNTLN, THAP4, PRKD2, ZNF367, TUBB, GALNT2, KNTC1, THRAP3, TMPO, SDHA, PIP4K2B, WIPF2, ZNF138,
ASPH, ANKS3, ANXA2, KTN1, EIF2AK2, ITSN2, PIP5K1A, DSPP, KMT2B, ERC2, KRT81, TOP6BL, HSP90AA1, TPM3, ALDH3A1, VPS72, PUM3, COPS6, PUS7, DCAF1, PHF20, ENO1, NUCB1, UTP4, SOS1,
LRPPRC, PHF21A, SLC25A13, CALCOCO2, MTCH2, SMURF1, ANLN, XPR1, DENND2B, HSPBP1, GCLC, MGST3, GPS1, RHOT1, DIP2C, IGFBP4, BDP1, TRMT61B, RAB10, PITPNC1, COG5, IMMP1L, FARSB, CYBA, ZFHX3,
MMADHC, LIMD1, NEIL3, ABTB3, IPO11, VMP1, PDLIM5, MIS18BP1, RHBDD2, DDB2, RPS2, MYO5A, TALDO1, VEZT, AP3M1, KIFBP, GOT2, LRRC58, WDPCP, ALDH1A1, IGF2BP3, HERC4, PEG10, DYNC1LI2, CALM1,
UGGT2, AHNAK2, PTGES2, WWTR1, MGAT5, PITPNM2, MGST1, COQ9, ABCG2, SOX9, CLTC, BRI3BP, EMC7, FAABTP, XRCC5, SCD, CSPP1, TASP1, CEP128, EDEM2, AP2M1, GPBP1, SCAF4, FTL, UTRN,
IKBIP, DHX57, AKR1C3, UBTF, EVPL, IGSF11, TBC1D16, SYNCRIP, NIPBL, DTNB, TMEM135, AOPEP, STXBP5, RPS6, GNAL, HELLS, NEBL, ARFGEF1, SPTAN1, SRPK2, IMMP2L, UGGT1, TRIM28, GAPDH, PTPRJ,
ARHGAP21, MPHOSPH6, PRRC2B, COPE, SETX, DCBLD1, TXN2, TFRC, HMG20A, ARL13B, ATG14, SMG6, RBMS1, DPP9, SRPK1, GSTCD, TARS1, GMEB1, MARK3, ASH2L, TXNRD1, ZNRF3, ITFG1, ARHGAP18, EPS15L1,
OPA3, PIAS2, CUL3, ATP2B1, FOXK1, RHOA, RPS20, FANCI, CENPK, CYB5B, WDHD1, AKR1C1, SLC23A1, CLU, REX1BD, MCM4, INTS7, ATP13A3, ATL2, RUVBL1, NOLC1, EIF4G1, VPS13A, PDZD8, CRIM1,
LIMCH1, GALNT15, NIN, RPTOR, CLEC16A, TUBA1B, SMIM44, ANKLE2, DPY19L1, XRCC3, STYX, MYO19, CLOCK, WDR59, RPS9, HUWE1, UBB, CCND3, RB1, SEPTIN9, YWHAE, ATAD5, SGCB, CERT1, STXBP1,
COL5A2, MYSM1, UBL4A, CPNE4, PCM1, MIB1, SNF8, SLC38A1, MRPL12, P4HB, MTHFD1, EBF1, WWOX, DDX46, FMN1, S100A10, HCFC2, CHLSN, ENSA, NINL, TEAD4, ATG10, GPR135, TACC1, COA1,
KRT7, ANP32B, EGFL7, RIPOR1, HMGB1, PON2, RPL37, DOCK1, LRIF1, LRCH1, TANGO6, TMEM156, GALNT18, LIMS1, SS18L2, RPL9, FLOT2, TFDP2, XPC, EDF1, TRAPPC10, DSCC1, RARB, NAMPT, PRKCA,
ACLY, KRT8, PPIB, PLCE1, PHF14, SNRPB, PARN, BTBD7, LDHB, STK24, LACTB2, WDR12, SF3B1, NEB, TXNDC15, FRYL, KIF14, PNPT1, PROS1, MUSK, BSG, ARHGDIA, TFAP2A, AKR1C2, PTGR1,
LDLRAD3, AKR1B10, PCMT1, NEK6, RNF43, HP1BP3, U2SURP, RUFY2, BRCA1, HNF4G, IGF1R, TEAD1, MROH1, PARD6B, CDKL5, LRIG3, NXN, CHCHD3, TWIST2, XPO5, GGT1, SHCBP1, PSMD14

Down-regulated or lower (500):
GCNT3, TPR, PIKFYVE, KDM3B, ANAPC16, MKI67, SLC38A2, TPT1, UBE3C, YY1, CPT1A, NCOA6, SH3RF1, UCK2, LIMA1, CFH, RSPRY1, TMED3, KIF13A, LGR4, SH3D19, ANXA4, PAWR, TBX18, HERC1,
ARHGAP12, CACNA1D, SRSF4, MON2, LRRK2, AGFG1, SEMA3C, ALCAM, GATAD2B, NTS, ATXN2, MCU, RPL28, BEND7, PTPRA, GTF3C2, MEGF9, BOD1L1, TTC6, PRDX1, DYNLT1, R3HDM1, DDX6, DOCK4, FAM168B,
VCP, CRTC3, PPP6R1, STYXL1, AAK1, TRPM7, SPATS2, CNTNAP3, VPS13C, SLC12A2, PHLPP1, IFT88, TMOD3, TTC19, LLGL2, WDR35, CEP126, LAMTOR4, DSCAML1, HIP1, PCDHB16, CD46, ANKS1B, PSMB7, ZNF346,
SEC24A, RCAN3, ZC3H12C, PITPNA, CBFA2T2, PIR, FER, TENT2, RAP1GAP2, SSH2, MYOF, TPM4, ZSCAN5A, ABCC3, CAPNS1, SPG11, CYP24A1, ARHGEF7, MORF4L1, MLPH, SYMPK, KDM6A, ABCC1, EGLN1, FAM135A,
KDM5B, EIF2S2, HSPA5, SND1, CSNK1D, SOS2, POU2F1, ARHGEF12, GOLGA4, MFF, MEF2A, NOSTRIN, ARHGAP26, YWHAQ, TRAPPC8, ITPR2, KLF3, SLC27A2, RAB5A, SPOP, PARD3, FARP1, C2CD5, EHBP1, SOX4,
TANC2, NECTIN2, USP9X, CPLANE1, TACC2, MED13, ACBD6, STK32B, CDC42SE2, RHEB, PTGS2, KIAA1958, FRMD3, PAN3, NR4A2, DSTN, SPAG9, DHX8, ZFYVE9, SRSF11, DIAPH1, SREBF2, GOLPH3L, PLD3, SIDT1,
GNS, RSL1D1, WDR26, ALS2, ANAPC7, UQCC1, NFAT5, CEP89, TUBGCP5, GLCE, LUC7L3, ANP32A, ARL15, PAPPA, ENOSF1, FAF2, JMJD1C, KIAA0319L, GRAMD1B, SPAG7, RPL18, PEAK1, HPCAL1, TRMT2B, SLK,
CTNNA1, GPC6, BIN3, LARP1B, RNF213, LAMB1, PTPRG, SLC35B4, STAU1, RNF145, PLXNB2, UBE2H, TP53BP1, SMIM14, TLK1, PDIA5, THSD4, DHX29, CEP120, RNF34, LPGAT1, RPL30, ELF3, HSPA9, ANK3,
ZNF106, DNM1, CLSTN1, PSMA4, NCOR1, HADHA, METTL16, ANXA7, ACSL4, NFE2L2, PTPRK, HIPK2, PACS1, TAOK3, METTL6, TBC1D4, TASOR, TNS3, EIF2AK3, DCAF7, RPLP1, MICAL3, ZFR, PPCDC, SESTD1,
FAM120A, SLC20A1, TLE5, FHIT, BICRAL, RPS6KB1, ROCK2, FBXO11, BRD1, WWP2, HKDC1, KIF1B, FOXP1, ZMYM2, SERPINA2, PTK2, RPH3AL, GPCPD1, DST, CAPZB, SRFBP1, CEMIP, SLC41A2, ATXN7L1, GAB2,
XIAP, PSMD11, GPRC5A, CSGALNACT1, ARHGAP11B, NCOA7, CNTNAP3B, TGIF1, ATE1, PDS5A, AKT3, AAGAB, ATP1B3, CLIP2, AKAP13, EIF4G2, RAPH1, GRAMD1A, FBXO21, BCL2L1, FRMD4A, SLC25A21, RFX7, CALD1, HIPK3,
ATXN3, TMC5, GOLT1B, SNX9, AKAP12, LRP11, SLC49A4, NFIB, LTBP1, LPIN2, RHOF, DUSP16, EXOC6, TFPI, ANKRD17, ZRANB3, ARL4C, TLK2, MARF1, MICU1, TPM1, SDHC, DLGAP4, ATP2A2, RGS17,
SVIL, FGD6, COX7C, HECTD1, SKIL, BCAS3, USP34, ANXA11, SF3B2, SLC25A2, RPS11, SEPTIN6, ST6GAL2, YTHDC2, RNF111, SEMA4B, SMC5, LRBA, PIK3C2B, TBL1X, RB1CC1, AQP3, DYNC1H1, CCDC91, VPS13B,
PKP4, SHANK2, ATP1B1, SREK1, UGDH, POT1, TOM1L1, SH3PXD2A, ZHX2, RPS8, EIF4G3, DNAJC13, TGOLN2, LRP5, HDAC8, EPS15, PRKCSH, COL4A5, COPB1, SIPA1L3, RCOR1, AP3D1, CYRIB, RBMX, HACD2,
LITAF, SLC35F3, RETREG3, PATJ, PROCR, RPS27L, NSD1, CLPTM1, ARID2, AMIGO2, EARS2, KMT2C, NUP155, FCGBP, SCN9A, ALDH2, PTPN3, AKIRIN1, XPNPEP3, EMP2, ATXN1, DNAAF9, HIF1A, ERRFI1, RBFOX3,
PLCXD3, SAMD4A, TTC39B, MTA3, ZMYM4, WWC1, RNASEH1, LRMDA, PPP2R3C, RBM6, ZZZ3, RPS19, MACF1, MTUS1, PMEPA1, TASOR2, SERPINE1, AP2A2, FAM107B, KCTD1, PDE8A, PER2, ARHGEF28, NDUFS8, MAP3K20,
PTPN12, RPL37A, PDIA4, MYADM, NBEAL1, LINGO2, PAIP2, RNF19A, SGMS1, DZIP1, POFUT3, ITGAV, DHTKD1, EHD2, VPS54, ZC3H14, ACAD10, IL15, FGA, NRP1, TMTC2, ASAP1, TM4SF1, PDE4D, APP,
AGAP1, TRA2A, EFTUD2, NEDD4, BMPR1B, SHTN1, EEIG1, PLPP1, PARD3B, RBPMS, ABL2, RIC8B, SMAD6, CACNA2D1, BTG1, PLCB4, DCBLD2, LRIG2, CEP192, ANKRD44, EPS8, PPP2R5E, CUX1, BRD4, ITGB4,
SS18, CBX5, TRERF1, SERF2, KBTBD2, ZCCHC7, LRRFIP2, PTP4A2, SLC39A11, BTBD1, UBE2E2, TOP1, FGB, RALA, SPPL3, WDR20, PDIA6, MYO1D, DOCK8, MLKL, OGA, CCT3, PTEN, DNM2, DTNBP1,
RRN3, POLK, ZSWIM6, PBRM1, RBBP8, APBB2, CLASRP, MAP3K14, DCAKD, FN1, AQR, NBEA, CNTN1, H3-3B, MTFR1, EML4, CPEB4, MSI2, PHACTR2, OLA1, BIRC6, RPP30, RBFOX2, OSBPL3, IL1R1

Gene list: A549 WHI-P154 100NM 24H
